Gene list: AD-24-KU93_1uM
Species: Homo sapiens
Database: Harmonizome dataset NIBR DRUG-seq U2OS MoA Box Gene Expression Profiles
Description: Dose=1uM, (6,7-dimethoxy-3,4-dihydroisoquinolin-2(1H)-yl){2-[(4-methoxyphenyl)amino]-1,3-thiazol-4-yl}methanone (Novartis, 1096807)
Link: https://pubchem.ncbi.nlm.nih.gov/compound/1096807
Set type: drug perturbation
Association: gene-drug perturbation associations by differential expression of gene following drug perturbation
Measurement: gene expression by RNA-seq

Increased expression (5):
FKBP1A, RPL37, CD63, RPL10A, NOP53

Decreased expression (23):
TRNAU1AP, SERPINH1, DHRS7B, COL1A1, IARS2, DHRS2, RSL1D1, DCTN3, SCD, AP2S1, ALDOC, GNAS, DTYMK, P4HB, PRPF19, LOC112694756, SUMF2, PTK7, CALR, CLU, IL18, GMDS, ANAPC11
